Gene set: Genes Up-Regulated In HD Grade 3 Markers In Human Caudate Nucleus (HG-U133B) GSE3790
Species: Homo sapiens
Database: Enrichr library HDSigDB Human 2021
Study: GSE3790
Set type: gene signatures collected for Huntington's disease research
Resource: https://www.hdinhd.org/

Genes (953):
RBMX, S1PR3, RELL1, FRMPD2, FYB1, MYLIP, TGFB2, PIK3AP1, RASSF8, CFAP97, NHSL1, CFAP157, FMNL2, GLIPR2, GOLM2, CYBRD1, PIGM, USP31, TEP1, MCC, NAMPT, SNX9, INO80D, F11R, GFM1,
FCHO2, SBF2, OGFRL1, RNF20, C1QTNF5, TIMP2, CP, MFHAS1, ACSL5, INTU, MAN2A1, NSUN2, TET2, CORO1C, ASXL1, MDM2, LRP6, DPH3P1, MCMBP, CDC42SE1, KANSL1L, LATS2, RBM15, DIP2B, TSLIG3A,
UHMK1, TRIM59, CDCA7, UHRF2, FLT1, GALNT15, REEP3, BCL6, YY1, LPP, SYNPO2, TEAD1, ACSS3, AHSA2P, MORF4L2, ABHD17B, IRF2BPL, PHACTR3, AJUBA, SELENOP, ZMYND12, GNA13, CDC26, MDM4, ZNF708,
ROPN1L, PHLDB2, SEPTIN11, EMCN, TMEM106B, MAML2, TMEM150C, SRGAP2, PTGR2, DIPK2A, PCDH18, TMEM218, ANLN, SLC18B1, ZNF732, SLC39A11, CXCL16, NEDD1, LILRA4, FAHD2A, HES6, GXYLT2, SEPTIN7, OTUD6B, MAP3K13,
FAM221A, HOGA1, SMIM3, ENPP5, RPS27, KIF1B, PPM1A, DDR2, RNF135, BTNL9, UNK, DYNC1LI2, TMED10, GBP1, SMAD5, FOXN3, MAFK, DOCK8, KRABD5, CHPT1, DNAH9, PHACTR2, UBE2D3, STARD7, SDCCAG8,
GPR146, RLIM, PHOSPHO2, MSI2, HYDIN, KLHL24, SLC40A1, UHRF1, FAM76B, KRCC1, PROX1, RPS27L, RASSF4, SLC44A1, TMEM14EP, TTC29, RAB10, MALAT1, NABP1, PDGFA, B3GNT5, KLHL5, C1QC, ZNF395, FAM91A1,
KCTD15, SLC35B3, DCAF12, MPHOSPH8, ZBTB10, FGFR1OP2, HNMT, AP1S2, ST6GALNAC3, ANAPC4, TGFBR1, FAM135A, ARL6IP6, ARRDC3, NSUN6, LPAR3, ZNF664, SYK, KITLG, MTURN, TGFBR3, ARHGAP5, LCOR, DIAPH3, ENTPD2,
EYA4, ZCCHC2, ITGB8, MS4A6A, OSGEPL1, TMTC2, HEPACAM, PDE7A, SOX2-OT, SMNDC1, CTNNB1, GFAP, BOC, IFT54, ALG2, PAX6, NMD3, MBP, PTEN, NIPSNAP3A, TP53INP1, GNAS, PDK4, CCNT1, CFAP70,
MIB1, ITGA2, DDX5, MFRP, CLDN11, PTPN14, NFIA, EMP2, GTF3A, TMTC4, MRO, FNIP2, SYT17, SASH1, ZBTB41, KCTD18, ZNF644, SPX, STAT1, DRC11, PPM1K, MIF4GD, DCLK1, PTPN21, LARP7,
KMT2E, DOCK9, EMX2OS, ARHGEF37, THOC2, ZNF638, CFAP44, SFMBT2, RAB28, SLC14A1, CCAR1, BLOC1S5, PLEKHH1, MTPAP, PPP4R3A, MED28, NEAT1, CD36, BPTF, PCMTD1, MRPS6, SKAP2, NASP, TRIM47, DCDC2,
PRKG1, CFAP299, ZNF397, WDFY1, DAD1, LILRA2, ANKFY1, CYS1, SLC16A9, TANC1, MAST4, CAMTA1, ANTXR1, ZDHHC2, CCDC39, PRKAR2A, ZNF275, SLC41A1, DNAAF3, ACAD11, ERGIC2, CCDC74A, LIFR, SLFN11, ODAD2,
KLF7, FNDC3B, YAP1, SERPINB9, IRF2BP2, SPART, KLF3, CRB1, TNFRSF19, GZF1, HNRNPC, KAT2B, STOX1, RNF182, DPP10, LILRA6, ZNF726, PIRT, H3-3A, CFAP251, B3GAT2, RHOBTB3, ZBED6, CD109, TRIM13,
KRTCAP2, PRPF38B, ARRB1, FAM110C, FNDC1, ANGPT2, MYLK3, ERCC4, TMEM14DP, POC1B, CNTN3, WDR11, CALHM6, DPY19L4, WASF2, ELOVL7, POC1B-GALNT4, CFAP126, LUC7L, UBE2B, ANO6, RAPH1, AQP4, SAP30L, LCA5,
SPAG17, ARRDC4, PRIMPOL, RFX4, NIN, XPNPEP3, PARP14, KCTD6, CFAP100, SELENOS, POGLUT3, NPAS3, CYP2U1, BMPR1B, AGTRAP, SLC25A18, TMEM14C, WAC, LILRB2, TMPO, WDR33, DNALI1, COTL1, DHFR2, SNAP23,
BBX, CDK13, ZC3HAV1, PAN3, LILRA1, ZBTB38, DTNA, LILRB1, DST, PPIL4, GAREM1, MITD1, SOX2, MEGF10, ARMC3, NUDCD2, IRAG1, RAB23, IKZF2, IL17RB, STAMBPL1, TNFSF13B, TNRC6B, FIGN, SPATA18,
CBR4, ANKRD10, CFAP91, MKX, ERMP1, RGS22, SPTBN1, DLL1, MTUS1, SAV1, TWSG1, LRRC34, FAM199X, EBPL, TAF1D, TMEM107, PNISR, FBXO30, CHD1, SLC7A2, PPP6R3, PPP4R2, TEKT1, TMEM232, KMT2C,
PAGR1, ENTR1, HNRNPCL1, JDP2, FOXN2, SLFN13, STK33, SOX6, RBIS, ADAMTS9, SLC44A3, ZNF326, LEPROT, SQSTM1, KDSR, MINDY1, EFCAB12, RFX2, MS4A6E, GABRG1, CREBRF, SPATA17, MIDN, PERP, GPATCH2L,
SFRP2, CFLAR, SNORC, ITPRID2, H3-5, SLC24A4, LTN1, TRA2A, CEP95, CGNL1, LPCAT2, ZNF608, TMEM65, DOCK5, ANKIB1, REV3L, CCDC82, OTUD7B, IFIT2, CHST5, PEX5L, EPC1, CHURC1, SKA2, PLPP5,
ANKRD40, RFX3, TEX9, PHYHIPL, LYSMD3, CHST6, QKI, USP54, TRDN, SP1, CAPS2, ZNF595, GOLIM4, KIAA1958, HNRNPCL4, CHDH, CDC14B, ELK4, USP34, HEATR5A, SMAD1, CMPK1, PREX1, AKAP10, RSPH9,
FAR1, RPL12, PHYHD1, TLR4, RBM17, TAOK1, RNF144B, SLC6A15, ARHGAP42, LACTB2, TSGA10, PARD6B, ASPH, JADE1, MYLK, RNF213, CREB1, RNF149, TJP2, HIP1, LRATD2, SESTD1, EDEM3, CFL2, ATP11A,
RILPL2, ERGIC1, DRC12, FMN2, NFATC3, DOCK7, PLXDC2, MASP1, APBB1IP, DNAI4, MAP3K20, MTRF1L, PMP2, ZBTB33, CNOT6L, CLIC6, PON2, CKLF, TRIM56, TMEM14B, ARHGEF26, ARHGEF40, PTPN13, GORAB, BANP,
NFIX, CAB39L, FAM81B, SPICE1, MORN5, SNX18, PRKAR1A, SNRPN, ITPRIPL2, CHST9, CALCOCO2, PALM2AKAP2, CPNE8, PRKD3, GOPC, ZC3H12C, FAM107B, DAAM1, PALD1, MAGT1, QSER1, CREB5, SSH2, AASDH, MGST1,
STT3B, SNURF, GALNT4, EHF, LIX1, U2SURP, NFKBIZ, SSPN, GASK1B, PARD3B, ASXL2, RTF2, COX15, VPS54, SERPINB1, PSAT1, ZHX1, KIAA1143, IRX3, CSTF3, KATNBL1, KSR1, OXR1, TUBE1, EIF4EBP2,
CBFA2T2, OGFOD1, FKBP5, TRPS1, MKNK1, NT5DC1, OSBPL11, MOB1B, SLC35F5, ZFAND6, RICTOR, ANTXR2, FRG1, CFAP263, BDH2, DRC1, SPPL2A, LAMP2, PRDM16, FANK1, CRTAP, DHFR, TUG1, FGD4, HNRNPM,
FGL2, RSPH1, PACRGL, VANGL2, ZBTB20, FDFT1, ZNF716, ZNF207, NAV1, DNAI3, SEC11C, PCYT1A, NUFIP2, ZNF90, TCF7L2, PPP1R18, RGMA, IFT80, SP110, FAHD2B, STYX, TAPT1, NADK2, CAPSL, SUGT1,
CIMAP1B, CTR9, CFAP300, RBMS2, DNAJC1, WLS, TCF4, DDX21, CDC14C, CHD6, VPS13C, NFIB, DNAL1, CALD1, TMEM138, IL17RD, POU3F2, KANSL1, CFAP43, NLN, TMEM33, ABI3BP, ADCYAP1R1, CSPP1, SEMA6A,
CHD2, IGF1R, GAB1, CIPC, DAB1, CCDC50, PRKRA, NFATC2, TARDBP, FNTA, USP40, CCDC74B, MIR100HG, SLCO3A1, MAP3K1, NPHP3, GIMAP7, SOWAHC, SYTL4, SHC4, SON, ENKD1, RUFY3, RALGAPA2, SLAIN2,
EPPK1, DUBR, CCDC146, YOD1, ZNF718, OFD1, OSMR, RIMKLB, HNRNPCL2, IGDCC4, HVCN1, SLAIN1, NPL, CWF19L2, ULK4, TRMT13, PTAR1, RANBP2, GTF2A2, ODAD4, ZEB2, MIER3, CAVIN2, BCL2L11, CRACD,
GLIS3, CLHC1, SGMS2, FBXO8, COMMD6, VSIR, STON2, MGA, IKZF5, NUDT5, SIPA1L2, ATG4C, CMTR2, KDM1B, GPRC5B, FBXL3, RNF19A, ZNF521, ENAH, HNRNPA2B1, SUPT20H, AK3, MAP4K4, RFFL, LRP2,
CIMAP3, UFM1, B4GALT1, FNBP4, SLC47A1, CAMK2D, IKZF1, ASH1L, MSRB3, AEBP2, UBE2Q2, ETV6, FIBIN, IL33R, TOGARAM2, DNAAF4, SLC47A2, PLEKHA7, ZNF490, ACER3, DCUN1D1, NKTR, ZDHHC3, ATF7, PHC3,
CEP44, TIFA, XAF1, FRMPD2B, PRPF40A, DCBLD2, GPBP1, COMMD2, GKAP1, PRRX1, MED1, GBP3, LPAR5, ERBIN, MAP3K8, CDK5RAP2, F5, CNTNAP4, TTC14, NUDT16, SLC25A36, KIF9, STAT2, PSD2, AMER2,
TTLL9, PHYKPL, DTX3L, GRAMD2B, TMOD3, NAPEPLD, SERF2, MTARC2, NIPSNAP3B, HAVCR2, ZCCHC7, KCNMB4, SLC66A3, PCGF5, RAB34, SLC25A37, SCARA3, KLF6, DRAM2, CREBZF, MIR101-1, NUB1, DENND6A, ARHGAP21, LNPEP,
LRRC58, MKLN1, ATP6V0E1, ZFP62, DYNLRB2, COPS9, RTKN, CFAP52, DYDC2, KCTD20, PAPLN, FNIP1, CCDC117, SALL1, UBE2H, PAQR8, LRRC8A, SCAF11, TMEM67, ARHGAP18, GRAMD2A, ECRG4, TEX26, HSPB8, LRP10,
PRMT2, SMAD9, ARRDC2, FAM181A, WDR38, ARL13B, DNAH5, RSBN1, ZFP91, NFIC, TSHZ2, RFTN2, PLD1, DRC8, GPC6, DNER, RHOA, FBXO15, SPIDR, CXXC5, AFDN, COL27A1, FRMD6, HMGB1, DCAKD,
CDC73, RPL22L1, AKAP14, IFIT3, WTAP, ZNF117, ZNF652, PFKFB2, ANAPC16, DNAJC3, SPEF2, CCDC14, CLMN, ZMAT1, CNTRL, GBP2, ANKRD37, LCORL, RBMS3, ITPKB, TMCC3, MAP3K2, SRSF3, CCNL2, SOX7,
PPARA, CNIH4, MAFB, FBXO32, LDLRAD3, ZDHHC20, TTYH2, HPS3, KLF15, UBE2Z, MS4A7, ELL2, IFNGR1, PGM5, USP53, CCDC80, SNX30, ANKRD44, KLHL8, TMED5, DNAH12, HERPUD2, TNRC6A, NEBL, KAT6A,
PRRC1, PGM2, NSUN7, TMEM64, HIPK2, GNB4, CMTM6, CLK4, TMEM267, PBRM1, IFT56, SHPRH, GNG12, TMEM119, POGK, SERBP1, MESD, RASD1, SLC26A2, TBL1XR1, TMEM170A, EFHB, RUNX2, OMA1, LRRC46,
ACBD5, BMP2K, BTBD7, LLGL1, SEPTIN2, SOCS3, PHKB, PARP9, IK, ZNF728, CDK19, IL6R, LILRB5, MBNL1, DPH3, CRISPLD1, LILRA3, SNHG5, STAT3, EFHC1, CSRNP1, GON7, DAW1, AIDA, ETS1,
IP6K2, SLC38A2, MTHFD2L
